Gene list: COL1A2
Species: Homo sapiens
Database: Harmonizome dataset LINCS L1000 CMAP CRISPR Knockout Consensus Signatures
Description: collagen, type I, alpha 2. This gene encodes the pro-alpha2 chain of type I collagen whose triple helix comprises two alpha1 chains and one alpha2 chain. Type I is a fibril-forming collagen found in most connective tissues and is abundant in bone, cornea, dermis and tendon. Mutations in this gene are associated with osteogenesis imperfecta types I-IV, Ehlers-Danlos syndrome type VIIB, recessive Ehlers-Danlos syndrome Classical type, idiopathic osteoporosis, and atypical Marfan syndrome. Symptoms associated with mutations in this gene, however, tend to be less severe than mutations in the gene for the alpha1 chain of type I collagen (COL1A1) reflecting the different role of alpha2 chains in matrix integrity. Three transcripts, resulting from the use of alternate polyadenylation signals, have been identified for this gene. [provided by R. Dalgleish, Feb 2008] (NCBI Entrez Gene Database, 1278)
Link: https://ncbi.nlm.nih.gov/gene/1278
Set type: gene perturbation
Association: gene-gene associations by differential expression of gene A following perturbation of gene B
Measurement: gene expression by L1000 assay

Increased expression (249):
AKAP12, LTF, NEBL, EIF5A, PCP4, OLFM4, SFRP1, RCAN1, CCL5, TFF1, LCN2, MMP7, LXN, BCL2A1, S100A12, MSRB2, ENO2, NQO1, SPOCK1, KRT15, POLR2I, CDCA4, BAMBI, PITX3, PITPNC1,
MAL, RPA2, SERPINE2, P3H2, FCN1, PRKCA, TARP, IL7R, ADM, MMP12, KRT19, ERAP2, TCN1, RHOB, CST7, QDPR, TALDO1, ITK, SLC27A2, ID4, SLC5A6, CLIC3, IGLL1, AKR7A2, FAM171A1,
DHRS3, WFDC1, ACP3, IFRD2, ADD3, PRKACB, CXCL12, PYGB, KCNJ15, ROBO1, CNN1, IKBKE, PRUNE2, SORT1, KRT13, MRPL23, BIRC5, DCXR, PCSK1N, PDZK1IP1, EHD1, FYB1, GATD3, LGALS2, AK4,
RARRES1, AKR7A3, CYFIP2, CDH3, SRC, SNCA, FAIM, ALDH3A2, CRYAB, NME4, NDRG1, SVIL, ANXA6, HTRA1, SLC47A1, SMAGP, STUB1, CD9, GZMK, CSGALNACT1, CASC3, TMEM158, NBL1, SLCO4C1, AOC1,
GPI, NCAM1, SLC44A4, VLDLR, HDDC2, PDE8B, KLK3, RBM34, CHKB, ILK, ZDHHC4, AKT3, GNAL, HACD1, COCH, SERPINB6, CALB1, APOBEC3B, ELF3, CEACAM8, RHCG, PITX1, CRYM, RAB27A, RNF128,
CA12, IL2RG, RRAGA, TRIM68, GPX3, ENTPD6, GALNT11, CDC20, MMP9, PGLYRP1, ADAMTS1, HS2ST1, NVL, SRD5A1, PF4, COL9A2, POLR2D, POU4F1, CD177, SURF1, PADI4, FLOT2, CD3D, EXT2, CD96,
CD38, PGAP2, RTN3, DPEP1, CNP, BPI, GGT1, TGFBR3, DNAJC7, RRBP1, LTA4H, ITGA8, PRF1, PDIA3, LMOD1, GPX2, CD74, PKIG, TLK2, GRWD1, HBD, MMP8, AHSP, HRAS, ECHS1,
MGAM, ZNF185, TCEAL2, GLYAT, PIK3C3, CHST2, PCYOX1, ACAT2, CD48, FAM162A, ABHD14A, RRM1, MLPH, RNF167, RNF43, GFPT2, STX8, IER3, ERCC1, MALL, MAP2K5, DIAPH2, GYG1, STAT4, CACNA2D2,
PLOD2, CD8A, PAK1, F12, HGH1, BCAS3, COG7, GLB1, ALCAM, COG4, BACE2, TSPOAP1, SV2A, KDM5A, TMPRSS11E, GALNT1, CD52, NKX3-1, CEBPD, NKG7, BASP1, AVEN, EPS8L2, RPL26L1, CXCR4,
TCL1A, BCL11B, DNTT, CCKBR, FSD1, GOLT1B, BCR, SEMA3B, ALDH3A1, POLR2L, PTPRCAP, TSNAX, SYNCRIP, TNFAIP3, MTARC1, CD247, SLC17A3, CAMP, NTS, ELF5, KRT5, PPBP, SLC12A1, GZMB

Decreased expression (250):
SSBP2, SPRED2, SCGB1D2, RGCC, CHN1, CP, SELENOP, OXA1L, SPRY1, RNASE1, ISG15, COL15A1, IFI44L, F13A1, CA2, HSD17B2, LMO2, SCGB2A2, EEF1A2, ENPP2, IFI27, SCGB2A1, RAMP1, FAM3C, HERPUD1,
MMP2, MEIS1, MX1, NFATC3, SERPING1, MECOM, CAV1, CFH, RAPGEF5, PCDH17, MAN2A1, ABCG1, RAB9A, ADGRF5, GOLM1, SLC30A1, CPM, EGLN3, ARHGAP29, HOPX, SPINK1, TGFBI, CAV2, PELI1, IL1R1,
PLK2, DNAJA3, EGR2, ADGRG2, TDO2, AMIGO2, GRB7, IFI44, SLC38A1, COL3A1, RBM47, FIS1, MTUS1, FKBP11, SEMA6A, PDGFD, RIN2, AADAC, TFRC, SPON2, TCF4, MIR22HG, SEC14L1, BCAR3, SHC1,
SPARCL1, TMEM70, MGLL, IFIT1, SLC20A1, STAB1, RUFY2, SNAI2, LUM, PAFAH1B1, CDH5, CYP26B1, DST, SH3BP4, CCL13, ARNT2, ZBTB35, THY1, ITGA6, SST, CBX1, MKNK1, HSPA4L, TMSB15A, KLHL41,
SEPTIN10, RAB40B, CD99, DUSP11, DAAM2, LY6E, SLC31A2, LIMS1, SERINC5, CLU, JAM2, FNBP1, COL4A2, DDX21, RAPGEF2, MELK, ITGAV, UBE2B, ZNF217, SLC38A2, MRPS28, BCHE, EGFL6, ISCU, GPR37,
ANXA5, DSE, INHBB, FBLN2, PUDP, SOX4, OLFML2B, HNMT, RTN2, ABHD3, OSR2, DCN, DOCK9, RAPGEF4, CD55, ST6GAL1, CLEC3B, FGF13, TAGLN2, BCAT1, MEF2C, RGL1, SGK1, RTN4, PBK,
RAB1A, RGS5, LYPD1, DDX3X, MAPK6, TNS3, RUNX3, GPRC5B, CYP4B1, ALOX5, BTBD3, MYO1B, TBC1D12, CLIC5, WASL, VAMP1, IRS1, ANXA4, ATXN1, ATP6V1C1, DUSP7, REEP1, GOLGA8A, RABGGTB, WDTC1,
TXN, EMC2, CD209, TMT1A, PEG10, EGR1, SLBP, PTPRE, ANGPT2, VDAC1, DAPK1, PERP, MAP4K3, TFAP2C, VPS28, FBXO21, PLEKHA5, MYBPC1, PCMTD2, RSRP1, IER5, SERPINA5, IGF2BP3, CCNG2, RDX,
CLDN10, TRIM22, GRAMD1C, TIMP1, SPON1, SETD5, SLCO2B1, CD163, LHFPL6, NNMT, NPTX2, PPM1A, DNMT1, SPINK2, LDB2, SIK1, TRIO, PCGF3, MUC5B, RREB1, SPRY4, MUC16, PLAAT3, RPS6KA5, SCAF11,
MAB21L2, IFI16, C4BPA, CCL18, SNX13, RASGRP3, SCRG1, SLC38A4, CSRP3, WDFY3, GAREM1, COL4A5, ANKRA2, KDR, OAS1, OSBPL3, HCRT, GRAMD2B, TSC22D2, NKTR, PTPN13, HSPA9, PLS1, TAF1D, NBPF10
